CPC006 H1299 6H-BRD-K73261812-10.0
Homo sapiens, Enrichr library LINCS L1000 Chem Pert

Set type: genes differentially expressed after treatment with a drug or compound
Resource: https://clue.io/

Up-regulated or higher (77):
- AAK1 (AP2 associated kinase 1)
- AASS (aminoadipate-semialdehyde synthase)
- ADAM23 (ADAM metallopeptidase domain 23)
- ADH5 (alcohol dehydrogenase 5 (class III), chi polypeptide)
- AICDA (activation induced cytidine deaminase)
- AKAP13 (A-kinase anchoring protein 13)
- ALG8 (ALG8 alpha-1,3-glucosyltransferase)
- ALMS1 (ALMS1 centrosome and basal body associated protein)
- APEH (acylaminoacyl-peptide hydrolase)
- ARID4B (AT-rich interaction domain 4B)
- ATP2A3 (ATPase sarcoplasmic/endoplasmic reticulum Ca2+ transporting 3)
- C2CD5 (C2 calcium dependent domain containing 5)
- CALY (calcyon neuron specific vesicular protein)
- CBLL1 (Cbl proto-oncogene like 1)
- CCND2 (cyclin D2)
- CDC14B (cell division cycle 14B)
- CDC42EP1 (CDC42 effector protein 1)
- CDH3 (cadherin 3)
- CENPN (centromere protein N)
- CLIP1 (CAP-Gly domain containing linker protein 1)
- COPS8 (COP9 signalosome subunit 8)
- CSNK1A1 (casein kinase 1 alpha 1)
- CYP3A43 (cytochrome P450 family 3 subfamily A member 43)
- CYP4A11 (cytochrome P450 family 4 subfamily A member 11)
- DIMT1 (DIM1 rRNA methyltransferase and ribosome maturation factor)
- DNTTIP2 (deoxynucleotidyltransferase terminal interacting protein 2)
- DTNA (dystrobrevin alpha)
- EIF4B (eukaryotic translation initiation factor 4B)
- ELAC2 (elaC ribonuclease Z 2)
- EMX1 (empty spiracles homeobox 1)
- ERLIN1 (ER lipid raft associated 1)
- FAM149B1 (family with sequence similarity 149 member B1)
- FGA (fibrinogen alpha chain)
- FSD1 (fibronectin type III and SPRY domain containing 1)
- GRID2 (glutamate ionotropic receptor delta type subunit 2)
- HAVCR1 (hepatitis A virus cellular receptor 1)
- HLA-DRA (major histocompatibility complex, class II, DR alpha)
- HSD17B11 (hydroxysteroid 17-beta dehydrogenase 11)
- HUS1 (HUS1 checkpoint clamp component)
- ICMT (isoprenylcysteine carboxyl methyltransferase)
- IFNA2 (interferon alpha 2)
- IGF1R (insulin like growth factor 1 receptor)
- ITGA8 (integrin subunit alpha 8)
- JUN (Jun proto-oncogene, AP-1 transcription factor subunit)
- KAT8 (lysine acetyltransferase 8)
- LAMP2 (lysosome associated membrane protein 2)
- MEAK7 (MTOR associated protein MEAK7)
- MIR9-1HG (MIR9-1 host gene)
- MNAT1 (MNAT1 component of CDK activating kinase)
- MTF2 (metal response element binding transcription factor 2)
- NEUROG3 (neurogenin 3)
- NIPSNAP1 (nipsnap homolog 1)
- NUDT21 (nudix hydrolase 21)
- OGFRL1 (opioid growth factor receptor like 1)
- PATJ (PATJ crumbs cell polarity complex component)
- PAX4 (paired box 4)
- PLXNB2 (plexin B2)
- POU3F1 (POU class 3 homeobox 1)
- POU4F3 (POU class 4 homeobox 3)
- PRDM2 (PR/SET domain 2)
- PSORS1C2 (psoriasis susceptibility 1 candidate 2)
- PTMA (prothymosin alpha)
- SNCA (synuclein alpha)
- STUM (stum, mechanosensory transduction mediator homolog)
- TCF3 (transcription factor 3)
- TFDP2 (transcription factor Dp-2)
- THAP11 (THAP domain containing 11)
- TMEM230 (transmembrane protein 230)
- TWF2 (twinfilin actin binding protein 2)
- UTP25 (UTP25 small subunit processome component)
- XPO7 (exportin 7)
- ZSCAN5A (zinc finger and SCAN domain containing 5A)
- ZSWIM1 (zinc finger SWIM-type containing 1)
- ZWILCH (zwilch kinetochore protein)
- ZWINT (ZW10 interacting kinetochore protein)
- ZXDB (zinc finger X-linked duplicated B)
- ZXDC (ZXD family zinc finger C)

Down-regulated or lower (65):
AAGAB, AFF1, ARMCX6, ASGR2, ATG3, ATP13A1, ATP8B4, BCAN, BICD2, BIN3, BLK, CDH2, CDK6, CENPM, CEP135, CHGA, CLTB, CTNNA1, CXCL13, DAXX, DKC1, DNAJC9, DPY19L2P2, DUSP7, EID1,
EML3, ERBB3, EVA1B, FAM13A, FKBP4, FZD7, GNL3L, HSPH1, IGHM, KAZALD1, KLHL21, MBD3, MELK, MTCL1, MYDGF, NALF2, NOL3, NOP14-AS1, POLR1HASP, PTPRC, PTPRK, RAB27A, RASGRF1, SEC22B, SMYD3,
TBPL1, TRAPPC3, ZC3H13, ZNF586, ZNF83, ZNF839, ZNF84, ZNF862, ZP2, ZPBP, ZSCAN12, ZSCAN16, ZYX, ZZEF1, ZZZ3
